Gene set: GSE158834 12 V 3 PALMITIC ACID HUMAN
Species: Homo sapiens
Database: Enrichr library RummaGEO DrugPerturbations 2025
Study: GSE158834
Set type: genes differentially expressed after treatment with a drug or compound
Resource: https://rummageo.com/

Up-regulated or higher (549):
ABCB1, ABHD3, ACAA2, ACADM, ACTR3, ADAMTS1, ADGRE5, ADNP2, AKIRIN1, AMN1, AMOTL2, ANKRD10, ANKRD27, ANLN, AP3B1, AP3M1, APBB1, APPBP2, ARCN1, ARF4, ARHGEF16, ARID3A, ARMCX3, ARSK, ATG5,
ATOSA, ATP5PF, ATP6V0C, ATP6V1A, ATP6V1C1, ATP6V1G1, ATP6V1H, AURKA, BAG3, BAIAP2L1, BASP1, BCAN, BCHE, BEX2, BKGD, BUB1, BZW1, C11orf58, C19orf12, C1GALT1C1, CA8, CALCOCO2, CAMLG, CAMSAP1, CANX,
CAPRIN1, CASP3, CASP8, CC2D2A, CCDC22, CCDC47, CCDC86, CCNI, CCT4, CCT8, CD55, CD9, CDC50A, CDH10, CDH12, CDKAL1, CDKL2, CDKN2D, CDR2, CDS2, CELSR3, CENPH, CENPQ, CENPU, CEP15,
CEP44, CEP55, CFAP20DC, CHKA, CHMP1B, CHN1, CHPF, CHRAC1, CLDND1, CLPX, CLTC, CNOT1, CNOT8, CNST, COA6, COMMD9, COPB1, CPE, CREM, CRLF3, CSE1L, CSNK2A2, CSRNP3, CSTF2, CSTF3,
CTDSP2, CTIF, CTNNAL1, CTNNBIP1, CTSA, CTXN2, CUL2, CUL3, DARS1, DAXX, DBR1, DCAF12, DCAF16, DCPS, DEDD2, DEPP1, DHFR, DHX15, DHX40, DIAPH1, DIAPH3, DIS3, DLG1, DLX2, DONSON,
DPEP2, DPYSL4, DTNA, DUSP8, DUT, DYM, E2F5, EDA, EDIL3, EFR3A, EGFL7, EIF2A, ELAVL1, ELF4, ELL3, ELP2, ENOX1, ENOX2, EPCAM, EPM2AIP1, ERAP2, ERCC6L2, ESCO1, ETF1, EXOC6,
FAF2, FAM111B, FAM13B, FAM168B, FAM219A, FAM53C, FBRS, FBXO28, FBXO3, FBXO45, FBXO9, FIRRM, FKBP14, FNTA, FOXO4, FOXP2, FRAT2, FUCA2, FZD6, GALNT3, GART, GCA, GCFC2, GDI2, GDPD1,
GGH, GINM1, GJB7, GK, GLO1, GLRX3, GLYAT, GMPS, GNA13, GNAI3, GNL1, GOLPH3, GPATCH11, GPR155, GPRIN1, GTF2A2, H1-2, H2AC19, H2AC25, H3-3B, HAUS1, HAUS6, HBP1, HBS1L, HDAC5,
HECA, HERC4, HERC5, HEXB, HMGN4, HNRNPH2, HNRNPH3, HNRNPK, HOMER2, HPRT1, HPS3, HSD17B7, HSDL2, HSP90AB1, HSPA4, HSPH1, IDH1, IFIH1, IFIT5, IFNGR1, ILRUN, INTS13, INTS8, IP6K1, IPO5,
ISCA1, JMJD6, JOSD2, JPH3, JUND, KBTBD4, KCNH8, KDM5B, KIAA0319, KIF18A, KIF5C, KIFAP3, KLF16, KLHL41, KPNA4, LAMP2, LMAN1, LMBRD1, LONP1, LRFN3, LRP12, LTN1, LXN, LYN, LZTFL1,
MAFG, MAGI1, MALT1, MAML3, MAP1LC3A, MAP1LC3B, MAP1S, MAP2K6, MAPK8IP1, MAPRE1, MAPRE2, MARCKSL1, MARK4, MAT2B, MBD5, MCTP2, MELK, MEMO1, METTL9, MEX3C, MEX3D, MFF, MFSD1, MICU2, MLH1,
MLLT1, MMADHC, MMP1, MMUT, MORC3, MORF4L2, MPC2, MPP7, MPZ, MRPS10, MSH2, MSL1, MTDH, MTFR1L, MTHFR, MTREX, MTRF1L, MYCBP2, MYEF2, NARS1, NBR1, NCAPD2, NCAPG, NCBP1, NCOA4,
NDC80, NDST4, NDUFAB1, NEDD4L, NKRF, NMT2, NPC1, OAS3, OAT, OCIAD2, OCLN, OPTN, OR2A42, P2RX5, PABPC1, PAICS, PAIP2, PARP14, PBRM1, PCDHA10, PCSK1N, PDCD4, PDZD8, PELI1, PELO,
PGRMC1, PHAX, PHF13, PHF21A, PHF8, PIBF1, PICALM, PIGB, PIGN, PIK3C3, PLEKHG2, PLIN4, PLP2, PLS1, PLSCR1, PMP22, PNRC1, PPA1, PPID, PPP1R9B, PPP2CA, PPP2R2C, PPP4R3B, PRKD3, PRMT3,
PRPS2, PRR11, PRR14, PSMD12, PSMG1, PTBP1, PTPN12, PTPN3, PTTG1, PTTG1IP, PUDP, QPCT, QTMAN, RAB1A, RAB7A, RABGEF1, RABGGTB, RAD21, RAD50, RAI1, RALB, RAP2A, RARS1, RB1CC1, RBBP8,
RBM47, RBMX, RBP7, REPS1, RGL2, RGPD1, RHEB, RHPN2, RIMS2, RIOK1, RIOK3, RIPK2, RNASEH2A, RNASEH2B, RNF122, RNF13, RNF139, RNF44, RNMT, ROCK1, RPRD1A, RTL8C, RTN3, RTN4, RTTN,
SAFB, SALL3, SAMD9, SCGB1D1, SCML2, SCRN1, SDE2, SDHAF1, SEC63, SELENOK, SENP2, SEPTIN2, SERINC1, SERPINB1, SEZ6L2, SF3B1, SFXN1, SGCE, SGO1, SGO2, SHISA5, SHLD2, SHTN1, SKA1, SKA2,
SLC16A2, SLC17A5, SLC19A1, SLC25A12, SLC2A12, SLC35F5, SLC39A10, SLC39A6, SLC39A8, SLC41A3, SLC9D1, SLK, SMAD2, SMC3, SNX15, SNX2, SNX3, SOCS5, SORBS2, SORT1, SPART, SPCS2, SPNS1, SPRTN, SRC,
SRF, SRXN1, SSR3, STAT3, STAT5B, STAU1, STK24, STMN1, STOM, SUCLA2, SUMO1, SVBP, SWT1, SYT12, TAB2, TADA3, TAF4B, TAF5, TANK, TATDN2, TAX1BP1, TCOF1, TES, TFE3, TFRC,
TLK2, TM9SF2, TMBIM1, TMCO1, TMEM198, TMEM59, TOM1L1, TOPBP1, TOR1B, TOX4, TPD52L1, TPGS2, TPM4, TPX2, TRAPPC8, TRMT10A, TTC17, TTK, TUBGCP4, TXNL1, UBA2, UBE2D2, UBE2D3, UBE2E3, UBE2Q1,
UBE4B, UBIAD1, UBQLN1, UPF2, USP21, USP32, UTP18, VAMP7, VBP1, VMA21, VPS26A, VPS26C, VPS35, VPS4B, VTA1, WAC, WASHC2A, WDR45, WDR48, WDR76, WIPF2, YKT6, YME1L1, YOD1, YPEL3,
YPEL5, ZBTB2, ZBTB40, ZBTB7A, ZDHHC9, ZFP36L2, ZIK1, ZNF143, ZNF28, ZNF429, ZNF43, ZNF433, ZNF507, ZNF592, ZNF671, ZNF700, ZNF703, ZNF761, ZNF83, ZNF85, ZNF888, ZNF91, ZNF93, ZWILCH

Down-regulated or lower (1504):
PARP6, GSTT2B, NEIL2, RGS3, LIPE, BCOR, P2RX4, HOXB3, FGF13, APOBEC3C, ENTPD4, PLEK2, FLII, PGBD1, ST6GALNAC1, GSC, TNKS, ZNF239, CHFR, XK, PPP1R13B, MYD88, SGSM3, CYB561, DDX54,
METTL1, STON2, RPL26, SLC33A2, AGK, CYB5R1, MRI1, CPSF4, ZSCAN9, CELSR1, ZNF772, PIDD1, HOXA6, CAMKK2, CCDC88C, ACO2, CLDN1, RXYLT1, PFAS, BTG2, SHPK, POMT2, TNFRSF10A, EIF3L, CLN8,
XPC, NNT, PAPLN, HYI, HOXC6, IFT54, GAMT, ZNF544, TSEN2, ZBED3, ZNF362, PXMP2, ZNF569, VPS36, COQ5, TRIM24, TAS2R14, CNTROB, FERMT1, KBTBD7, NT5M, RBM6, TNFRSF13C, CHD1L, ACTN1,
SPATA20, TOX3, SLC25A11, TXNRD3, DTD1, HOXB4, ACACA, FOXO3, DLST, SH2D2A, ZNF197, DDX11, KLF10, GLS2, SELENBP1, HMGA2, DMTN, CDH11, GATA4, ZNF32, LPL, ZNF135, NANOS2, MFHAS1, FAM120C,
WDR90, FAAP100, FANCA, LONRF3, CCDC57, AREG, PSAT1, PITPNA, SPECC1L, MARVELD1, INHBE, NSUN4, IGDCC3, HDDC3, NEK8, SCARB1, NLGN2, SETD1B, NELL1, MRC2, PPP1R3E, CHKB, SAPCD1, SAMD11, MOSPD1,
COLGALT2, EWSR1, TKFC, RTL10, SRRM1, ATF5, PHKA2, SSBP3, ZNF664, ST3GAL3, PPY, AGPAT3, TNS2, AMT, KCNJ2, HIRA, RHOT2, NIN, FGFR3, LPCAT3, KMT5C, SLC6A8, SORCS1, POLR1A, FAM133B,
SCARA3, RPH3AL, C10orf143, ABCB10, CERS6, FKBP11, RPS6KL1, ABHD14B, SPRYD4, TRAF3, SLC35D2, BMP4, SULT1A1, SNX5, RSAD1, TELO2, DACT1, NYNRIN, ADGRA2, MED31, EIF4B, AKAP10, ANKRD40, HEYL, TENM3,
WDR75, TSEN15, TTC9, ZNF365, ZNF711, ZNF594, SLC9A8, NHLRC2, ALDH2, EBF4, ZNF783, MCPH1, BCAT1, ANKRD36, EIF4ENIF1, CAPN2, PROSER3, SUMF2, INPP5K, CARS2, FOLH1, AARS1, LIF, GPRC5A, PLD4,
GALC, TRIM58, ELAC2, PI4KA, AGRN, SHC2, AARSD1, MSRB3, EIF4A2, ADGRG2, TSPAN11, SNRNP35, MOV10, ROBO1, ZNF283, ST8SIA2, ATPAF1, GPR101, PLEKHG3, LHX8, PPP1R18, XRCC3, FAM13C, KCNJ8, ZDHHC8,
C2CD5, ADM2, PCM1, SYNDIG1, ZFX, EBF2, ZNF512B, H2AZ2, MED11, GPCPD1, KIF5A, MPG, ARL17B, SNAPIN, POLR3B, ZFHX4, ZNF606, BMS1, CYP2R1, C1D, CSPG5, VASH2, NCDN, TLCD1, TMBIM4,
MSTO1, GLI2, PCCB, PROCA1, DCP1B, ACADS, CTDNEP1, PGAP3, EXTL3, CDH19, KLHL22, FANCD2, DDX51, MCIDAS, FBN2, HOXD11, ZMYM1, TROAP, BAHCC1, CDK16, CD99, HSPA1A, SCARF2, TXLNG, CHDH,
MAP2K4, PITPNB, GAD1, OGFOD3, SLC25A37, SH3BGRL, PUS1, ZNF580, MEOX2, SLC25A35, ALDH1A3, FAM216A, ZNF219, MYOM2, RAD54L2, CHURC1, TERT, SLC47A1, VEGFA, XPO7, VCAN, NFYA, HSPA1B, NDRG2, PRKG2,
ZBTB39, PCDH17, CYB5D1, DRG2, AKR1B10, STRIP2, PRRX1, GABPB1, ZNF629, CENPF, ZBTB45, C6orf58, TTLL4, INTS10, GCN1, TTC31, NPTXR, ST3GAL1, TLE3, ZC3H14, RNF135, MUC21, TMEM163, LZTS1, SPON1,
SAMD5, DPYSL2, PDK3, BNIP3L, RNF145, ITPRIPL2, GLOD4, CLU, MUTYH, EPRS1, RPL22L1, GOLGA8A, DBN1, KAT14, NEFL, RUSF1, DNAJC6, ZNF596, PRPF8, STRADA, SPG7, CSNK1E, EIF1AX, PLIN2, ADSL,
MTHFD1, FGFBP1, JUN, MIA3, FCGBP, TMED10, SMARCD1, ISM1, DDX56, ASNS, NEIL1, SETD5, FN1, IGSF9B, TSC22D3, ANKLE2, CES3, UFSP1, SLC37A4, DESI2, BAG5, AFF3, ZNF768, TIGAR, OTX2,
TUBGCP6, ALDH9A1, PACS2, UBE2D4, ABO, HMGCL, NOP2, EP300, PTGFRN, HOXD10, SMARCB1, STK31, RASL10B, ENO3, COX10, SRSF3, CDC42BPB, TRABD2B, SCO1, LRRC75B, YBX3, MGST1, NDRG1, FXYD6-FXYD2, PLK3,
ZNF462, NIPAL3, POLN, PDPR, BACE2, VAMP2, CDPF1, UNG, MPDU1, EME2, NEK3, ZNF587B, CPT2, TIMP3, PPIP5K1, TECPR2, CXCL16, HOXC11, PIEZO1, SFRP1, KCNAB3, TAF1C, RNF215, PCYOX1L, UQCC3,
MINK1, SCN4B, BCL2L2, SALL2, PDGFRL, EEF2K, DDX41, PCSK6, NCOA3, DHRS1, TMSB4X, CSRP1, HOXA5, MDM2, SAT2, ZNF473, TRPV3, PBK, MN1, PPP2R2A, CDH15, VTI1B, IFT38, DPH5, CCDC85C,
R3HDM2, LENG8, ARHGAP44, PLXNA2, FSTL1, UCP2, COL5A1, ACIN1, TAFAZZIN, C6orf141, PRKD2, CERCAM, NLRP4, FAM219B, HHIP, JAG1, SPTLC2, EDA2R, CAMTA2, FLT3, MYH9, PATZ1, SENP8, FBLN5, TTC12,
NOL12, TMEM231, PELP1, CSF1, SLIT3, NCKAP5, B4GALNT3, TEDC2, PLD2, PINX1, TULP3, NCBP3, DNAL4, NBPF8, BHLHE22, BIN3, NEMF, TNRC18, APOBEC3F, MTMR9, GTF2H3, LAMC1, DYNLL1, HOXC4, PCLO,
SGSM2, GALNT17, CCAR2, SMC1A, KIF26B, PTPRZ1, CDK5RAP3, C2CD2, TMEM107, GON4L, RFTN1, CACNA1H, CORO6, ZSCAN12, THRAP3, DDIT4, MTCL2, CEP170B, TMEM225B, SLC2A11, SLC5A3, SARAF, ZC3H7B, MNAT1, FOXRED2,
DMAP1, C17orf75, MMP14, TYW3, EDARADD, GNPTAB, WDR73, GRM8, JCAD, SERPINH1, INSYN1, AGPAT5, IGSF1, TRIAP1, TRHDE, STC1, SNAP25, PYGL, STING1, VPS37A, IGFBP5, UBE3B, SFI1, UBTF, TM7SF3,
ZFTA, ZNF141, RASL11B, CDK10, NISCH, ZNF33A, ZNF587, CTSB, CCND2, L3MBTL2, FAM20C, TRA2A, RAD52, CBX6, SLC7A5, GSTP1, TCEA2, ANKRD46, HOXA9, DKC1, DOCK5, SESN2, EIF4A1, GPRASP2, RBM25,
MAP3K6, TACC2, SFPQ, L3MBTL1, NUCKS1, SRSF5, ARFRP1, HOXA10, TWIST2, CLUH, PRKAB2, PABPC4, FAM167A, CHD4, POGK, MTG1, SPPL2B, LARGE1, IBA57, RBBP7, HSPG2, RNF157, HDHD5, SLC16A14, GDNF,
DERL2, ANKRD63, RAB5B, MYO19, C21orf58, ZSCAN26, DGCR8, ZNF154, RTL6, STOX1, MYO10, ERICH1, HLF, RAMP2, NADK2, DTD2, PCNX4, LZTS2, PLA2G3, ALG6, CNIH3, MIMS2, PTGES2, SREBF1, SH2D4A,
PTPRM, LARP1, SP9, RABEP1, MAN2A2, HPS4, RCCD1, TRAF5, SLC16A9, TUBE1, MLEC, CEP290, LRATD1, ADIPOR2, NBEAL2, ASIC1, TNFRSF10B, IVD, TXLNA, TIMELESS, ZNF287, ANKFY1, VPS53, LTB4R2, MTR,
PHGDH, RUNX1T1, SELENOP, CHTF18, EFEMP1, DUSP12, SENP3, AUTS2, PCNX3, PTMS, CDCA2, CENPV, JADE3, MEN1, SDC1, CZIB, BMP2, RECQL5, PHYKPL, CTC1, BMP5, MAPK12, EFNB1, ATL3, PCP4L1,
DARS2, RNF167, COG2, FBXW8, PLXNB2, FAN1, FAT1, POLR3C, LIMK2, KDM8, VMO1, HAGHL, PPP6R1, SLPI, SLC24A1, LEPROTL1, PTPRB, ZNF140, TMEM74B, NIPSNAP1, FHIP2B, ZNF232, DPH1, ABHD4, RIPPLY2,
TSTD1, UTP14C, CNNM1, SERPINF1, EAPP, MARS1, ACTA2, DGLUCY, TMCO6, MDP1, KICS2, HPDL, COL14A1, UBASH3B, PAFAH1B1, CNPY1, MTHFD2, LANCL2, CERK, ATF6, FKTN, HMGCS1, RTN1, HOXB5, TAF15,
HIBADH, SPOCK1, RAB31, HOXB9, UNC5B, DVL2, BRF1, ATP9A, SPRING1, CNTN4, DDR2, NDEL1, SPECC1, SFT2D2, CYB561D1, IVNS1ABP, THOC2, RHOBTB2, CEP83, POLR2J3, DLC1, COL4A2, IFT70A, DUS1L, FEM1B,
CILK1, PDCD11, ZBTB8B, SHISA2, HRK, AHCYL1, AGBL1, TXNRD2, FAM149A, ZNF691, KCNG1, NSMAF, SDK2, USP46, SLC43A1, IPO9, ANKRD52, CDH24, SLC12A7, RNF34, ZNF22, PROK2, WNT5A, LRPPRC, GRIK3,
ZNF532, HMGN5, NF2, ZDHHC2, ZNF554, CUL9, GRAMD4, SLC39A14, NALCN, TTC8, IGFL4, SLC6A15, ATP6V1B2, KCNQ4, DNAL1, STRIP1, STUM, OBSCN, IFI27L1, MELTF, LY6G6F, LYSMD4, MRPL19, UNC5D, ITGA8,
GATC, RNF187, EVL, INA, DSTYK, RBM12, PSMD5, MAPK8IP3, IFT46, MSX2, UHRF1, KIAA0753, SLC4A11, MNMIP1, LTB4R, SIPA1L2, BACE1, PKNOX1, PARM1, ZFYVE1, NOM1, COQ3, DHDDS, FAM120B, PTGER2,
CHST3, MICU3, CPT1B, MLLT6, RTL5, PIMREG, HSPA8, PRRC2C, FZD9, B4GALNT2, HSD17B8, MAPK1IP1L, PLCG1, RSKR, BCR, ZNF7, SMG6, C20orf204, MAT2A, PROX1, ALDH1A2, CALCB, VEZT, YLPM1, NECAP1,
FOXO3B, SDC2, ACKR5, TDP1, PEX11B, IL12RB2, RAB36, TMED4, GABRE, MBOAT1, MRNIP, DLX1, CDC42SE1, MDM4, TK2, NFYB, LTBP3, PSEN1, NOTCH1, KBTBD11, TAF1, KCNH5, HOXB2, LMF2, COL2A1,
SCIN, TMEM181, SPHK1, ZNF839, PIGL, RNASE12, RIN3, SRR, IFITM1, TRIB1, DYNC1H1, FBXO10, HOXB8, CCND1, THSD7A, PEG10, ACAD10, CSGALNACT1, ZZEF1, THG1L, FDFT1, PNN, ITFG2, PRDM4, STEAP1B,
CBX5, TRIM44, ELAC1, RIOX2, STAT2, RERG, TNNC1, SLC7A11, RYR1, AMDHD2, COQ10A, GTPBP4, MRPS25, ASAH1, ALG10B, PPIL2, PLSCR3, BACC1, FLAD1, PIGQ, LGR5, TPCN2, AKT1, TNPO2, DHX33,
SHMT1, UNC13A, TSHZ3, PIGW, FMNL3, PRPF39, METTL17, CAPRIN2, RHNO1, HGSNAT, P3H3, EXO5, SRSF6, METAP1, JMJD7-PLA2G4B, SULT4A1, PHLDA1, SRSF10, METTL16, WDR91, PITPNM2, TIMM9, DHRS11, NUDT18, ATPAF2,
ITGAE, GEMIN4, CRELD2, APBB3, ARRB2, FBF1, PAQR6, CATSPER2, CIRBP, OSGEP, RRP8, ARID1A, MBLAC2, AMOT, MXRA7, ABTB3, SLC16A1, LSAMP, CSAD, ZGPAT, SSH1, TTC4, TEX22, PABPC1L, SUSD5,
PRAG1, MAN2C1, SETD3, MPP3, YWHAE, SYNJ2BP, RAB2B, IKZF3, FUT9, STXBP6, RABL2B, COPS3, LGMN, ADGRE2, RBM8A, ING3, GNB3, SHMT2, NOP9, TMEM132B, MEGF8, PTGER4, ACOT2, MTA1, TLCD3A,
INPP5B, DDX42, PRDM8, TTC28, PRKCQ, FYCO1, FAM86B1, SLC6A9, THTPA, LRRTM4, NHSL1, MACROD1, TARS2, NEFM, HOXD9, BTNL9, RNF31, CCDC80, NEURL4, PAPSS2, STMN3, CSRP2, MTMR7, HOXD4, TRIP11,
TUBGCP3, CLMP, SOX9, OPHN1, EGFR, MSH5, DLGAP1, LYPD1, TMTC4, HOXC12, DCTN6, PPM1F, RIMKLB, PISD, TMEM100, ENO2, PNMA2, ABR, IL17D, SGCD, HEXD, ZFYVE21, TRIOBP, PYCR2, FLRT3,
PRMT6, WNK1, COXFA4L2, CCDC8, NUP210, LPCAT1, HOXA13, ZCCHC12, TRIM28, ZBTB25, ARF6, PHF5A, RND2, CRTAC1, BTBD6, TOX, EIF2S3, FBXL7, MAF, KLC1, ZNF18, RWDD2B, GAS6, LAMB1, TRIM65,
EXT1, ZFP62, AREL1, ABCD4, ZNF608, PLAGL2, LRRC41, C1QBP, MGA, XPNPEP1, PCBD2, RANGAP1, EIF2B2, COL23A1, ADAMTS5, SGK3, AP1G2, PPP1R3B, RENBP, ZNF84, KCTD20, MYBBP1A, ARPIN-AP3S2, TMEM254, PEMT,
ZNF589, GPS2, AK5, PRPSAP2, RTN4RL1, PSD3, MZF1, HNRNPU, NR2C1, WARS1, GALP, G6PC1, TSPAN2, TSR1, CHMP7, SOX7, PLCXD1, ZNF503, NAT14, UNC119B, CLTCL1, CHD3, ZNF300, PSEN2, TMED8,
RBM15, ENGASE, HDAC10, ESCO2, ATXN10, MDGA1, IPO4, POLE, SORBS3, OXA1L, SMYD4, MAPK11, TONSL, SART3, CKAP4, ZNF302, FUT1, LRIG2, ZNF692, MED15, CXCL12, ZNF658, EGLN3, GZF1, ACOD1,
LONRF1, PPP6R2, CALM1, TIMP4, RBM14-RBM4, AMACR, AHNAK2, NXPH4, BRD9, ZNHIT6, GATM, TSPYL2, RAD54L, ZNF445, TRMT2A, KHDRBS3, MMP16, MPRIP, MMACHC, ERI1, RSPO2, ATF4, CPNE7, DLX5, SPAG7,
CA5B, ACP2, MTRR, ZNF619, FJX1, TTLL12, HMGXB4, LRRN1, R3HCC1, GSTZ1, OXCT1, SUPT16H, SULT1C4, TVP23B, PDIA2, WDR81, FLCN, DNAH1, ITIH6, ZNF395, ZNF30, PLAT, MSMB, PACS1, MDK,
ICOSLG, COL6A1, TTC5, SACK1H, ZNF70, IRS4, MIDEAS, DTX3, YDJC, LIMD2, FDXR, FBXO25, PLAGL1, RIPK1, PSTPIP2, RAB15, PLBD2, CNOT2, CAMKK1, LIMCH1, CNOT7, RRAD, MLH3, ASB13, HOXA3,
IFITM2, ZRSR2, ADAMTS17, ADAT2, TMEM120B, LCA5L, MYO1E, GID4, NBPF10, EEF1AKMT2, TTYH2, ENPP2, B4GALT5, DDX24, PPP1R12C, ABCA3, LZTR1, TMEM106C, IGDCC4, NBPF15, ERLIN2, CHD8, ZNF891, OSBPL7, MKS1,
NT5DC3, EFNB3, PFKP, ULBP1, RBBP9, SEPTIN8, IFT27, IFI16, ZNF75A, PTGR3, KCTD12, RCOR1, ZNF551, ZNF605, SRSF7, TOP3A, DDN, CLBA1, PFN2, USP9X, TMEM179, HAUS4, ALDH6A1, SDC3, KRT8,
PXDN, KDM6A, ENOSF1, ZNF354B, LOXL2, FKBP10, FRS3, DCAF5, RPAIN, LIN7A, RIOK2, G3BP1, XRCC6, DAB2, DENND4B, ACADVL, COL6A2, MLXIPL, CYP2U1, ENTPD5, ZNF354C, SPSB2, C17orf113, ENDOD1, LAMA5,
IQCC, DUSP28, TRPV1, CARS1, PAX9, TUSC3, TMEM150A, METTL3, MAL2, C12orf76, LHPP, HNRNPA1, B9D1, MIS12, SLC43A2, IFT56, HEMK1, AIFM2, SPATA7, COPS7B, PCK2, MAX, SYDE1, CHMP4B, FABP5,
XPNPEP3, ZFP92, SLC6A4, POLR3D, SRD5A1, CHMP6, TRA2B, MTUS1, ADORA2B, SOCS2, PTPRU, FASN, KCTD8, SOX11, ENPEP, NRBP2, MEST, GOLGA8B, WSCD1, TIMM22, NXN, STC2, CHODL, NUP50, EIF5AL1,
KCTD9, TARBP2, GRIA3, ZNF496, AMY2B, TRABD, CDCA7, TPR, TSPO, PLXNA3, ZFP14, ALKBH5, TMEM229A, PRRT3, WDR27, STX16, SHANK3, SQLE, MORC2, CCDC25, ELP3, LOX, NEK9, NTN1, TOM1L2,
HUNK, POLR2A, TFAP4, USP4, ZNF10, GRAP, H4C15, ARL10, LPAR3, NVL, THNSL1, ZNF268, AK4, TRIM71, DCAF8, XYLT1, FRAS1, NCOR1, REEP4, SIRAL2, DEAF1, RHOH, HOXB6, LLPH, PLK2,
BCL11B, C1QTNF6, COL4A1, MAPK15, GJB2, SLCO3A1, MYH10, KIF7, CYP4V2, SLC7A2, KCNC4, PYCR3, DCAF4, PRICKLE1, HMGB2, ALX4, PLCB2, CACNA1C, PAQR8, LRRC8D, SRP68, KLHDC9, TMEM267, PLA2G6, PSPC1,
SPARC, CA12, LSM14B, UBE2G1, YARS1, ZSCAN25, PRPF40B, EP400, ZNF582, ENTPD1, LIAT1, KCNK2, TCHP, PDE3A, ZNF485, GNRH1, NUP88, TCN2, RBFOX2, BMP1, PGGHG, ARMCX2, ZSWIM7, HAPLN3, PSKH1,
MT1X, RNF115, GFRA1, RESF1, KMT2E, PTCHD1, HECTD1, PKDCC, VRK1, SULF2, POFUT1, ZNF286A, FOXA1, LLGL1, UBAP1L, GALNT2, TMEM164, LYRM9, EPHA4, LOXL3, TMEM132A, PWP2, AFF2, DERL3, BLCAP,
CXorf38, BCL7A, MICALL1, NOTCH2NLB, PPP3CC, SIX1, ADAR, IGFBP3, TENM4, MAGOHB, KLHDC2, HSPB1, COQ6, SAMD15, KIF21A, TTC19, ATG16L2, ZNF385A, RSRC2, NUDT3, ATP2B1, CRCP, SRSF2, ATP1B2, KLHL42,
FLRT2, CNTNAP2, NID2, PEX26
